Decreased drug resistance in A-549, Dichloroacetic acid (DCA) 15.0 µM
Homo sapiens, BioGRID ORCS

KO of the hit gene results in increased sensitivity to dichloroacetic acid, DCA

Cells: A-549 (Lung Cancer Cell Line)
Setup: Drug Exposure, 10 Days, Dichloroacetic acid (DCA) 15.0 µM
Phenotype: response to chemicals
Library: GECKO (CRISPRn, knockout, Cas9)
Format: Pool, negative selection
Genes scored: 236
Analysis: RIGER
Study: Tian M (2023), PMID 36584827

Hits (236):
PRKN, N4BP3, ZMYND8, PCMT1, IGHMBP2, MARK3, SLC22A6, LGALS1, CD1E, JCAD, MARS2, OPCML, NTAN1, MICAL1, UBQLN1, RTN4, TRDN, NR3C1, KCNMB3, ANKRD2, TFR2, CACNA1G, ARHGAP6, GPN1, TNFSF11,
GHRH, PCDHGA12, NTM, PCDHA10, ASCL2, RUNX1T1, CACNA1C, SORBS1, MBNL3, B4GALNT2, VPS41, PRAMEF2, LDB1, MARK2, NF2, FAS, PRB1, CERKL, SPATA45, OPRM1, MATK, CARD8, TRIM23, PCCA, DEFB128,
KIAA0319, DSCAML1, NCKAP5, FGF13, SMG7, SMOX, CMIP, PML, TFAP2A, CNTNAP2, KBTBD4, ZNF844, TBCK, PAPOLA, GCNT2, PDE1A, SYNPO, HTR4, SLC6A6, QPCTL, C10orf95, KLHDC2, ATP6V1C2, OSBPL3, CD46,
PPHLN1, PPP6R3, MMD2, CPO, SUN1, GSTA1, HMGA1, CYP26A1, SLC39A1, TRPT1, STX16, NEK2, TIAL1, RIBC1, GTF3C5, POLR3E, ARHGAP25, GOLGA7, BANK1, RAB34, SPANXN5, ELP2, FAM131B, LIAT1, CCL25,
STON2, BMAL2, SEC31A, TCTN2, SOS1, CFAP251, KAZN, TBC1D8B, PHF8, PKP4, ITCH, RTN3, EFEMP2, IL25, RFXANK, PJVK, FBXL6, ZNF568, WDR72, FGF6, CLIC3, ECE2, CCDC107, AQP1, DDHD1,
PEBP1, CAPRIN1, ZNF415, TRAPPC9, EME1, PRSS12, RGN, PEX5L, NUCB1, ADAM15, ENTPD8, NR2F2, SLC26A3, TLR10, KIF13A, SPTLC3, MUTYH, CFAP206, ADRA1A, TMEM139, CYYR1, SIGLEC6, ALDH1A2, NAB2, PTPRD,
NXN, TES, DLGAP1, RAPGEFL1, PIGF, EFNA4, ATP2B2, ZPBP, TDRD6, MED13, MPDZ, LIX1, GRIN1, GHRL, TMEM80, PRC1, TOX, CD38, HELT, AMBRA1, C1QL1, SLC2A4, CKM, SERINC4, SEPHS1,
FBH1, TESK1, C7orf33, U2SURP, MINPP1, MAPK9, COQ10A, PWWP2B, PTPN5, SREK1IP1, FBXO48, CREBRF, ERBIN, GAB3, COL4A5, ANGPT4, DGKE, VPS4B, YES1, PAX9, ZER1, ZNF395, BBOX1, RPP25L, FAM170B,
PTGR1, PHPT1, SYCE1, ZNF81, ADRA1B, GP6, SMURF1, POU6F2, MID2, LILRA5, TUBGCP5, HGF, PLEKHG1, RAPGEF6, FOXB2, TGM3, SYT11, OXGR1, H1-2, GK, DHX37, RHOG, RANBP6, BHLHA9, PDE7A,
COLQ, CDCA7, RPS4Y1, DSN1, DNAJB6, TSPYL5, RNF168, SMIM21, RHD, ACAA2, ATXN2L
